Organism: Homo sapiens
Source: Harmonizome dataset CMAP Signatures of Differentially Expressed Genes for Small Molecules
Set type: small molecule perturbation
Association: gene-small molecule associations by differential expression of gene following small molecule perturbation
Measurement: gene expression by microarray

Increased expression (100):
EHHADH, ERN2, ST7, SELL, DPYSL4, LZTR1, CD83, SLC20A2, BMP2K, STK4, TCHH, RANGAP1, NF2, KRIT1, SIDT2, LRRC41, ARMCX4, CUL9, SUZ12P1, EXO5, SNCA, PBXIP1, ITGA5, SLC2A6, FARP1,
ARRB1, KIAA0930, GLYR1, NDST2, CAPZB, MEGF9, HNRNPU, PAPPA2, NASP, CD302, DNAL4, DRC9, PDK1, GADD45B, RNF2, ARL1, L2HGDH, MC1R, ZNF552, DDX11, ADCY9, SLC38A7, FRMD4A, SLC8B1, KCNK12,
VAMP1, SCAI, HHEX, ABCF2, H2AC17, ELP1, LRRC23, YIPF2, PTPN21, IRF5, PRKAR2A, RAD50, AP1S2, IL17RC, LUZP1, GTPBP4, CEP72, ZNF324, NIPAL2, RPS2, VDAC3, CBFA2T2, PCOTH, TBCD, KITLG,
FZD7, PLEKHM1, MAP1A, ARL4C, PKNOX1, ELOVL5, PDE4DIP, PLCB1, ITFG2, AGAP2, RPL23AP32, LY6D, LINC00115, GUCY1B2, TRABD, CTDP1, OASL, IFIT5, LTC4S, RAB35, FDPS, MFSD11, EIF1AY, CCDC186, SETD1A

Decreased expression (99):
- ABCA5 (ATP binding cassette subfamily A member 5)
- ABHD14A (abhydrolase domain containing 14A)
- ABHD17B (abhydrolase domain containing 17B, depalmitoylase)
- ANKZF1 (ankyrin repeat and zinc finger peptidyl tRNA hydrolase 1)
- ARHGAP11A (Rho GTPase activating protein 11A)
- ARMC6 (armadillo repeat containing 6)
- ATP8B2 (ATPase phospholipid transporting 8B2)
- C14orf132 (chromosome 14 open reading frame 132)
- C3orf52 (chromosome 3 open reading frame 52)
- C9orf40 (chromosome 9 open reading frame 40)
- CA11 (carbonic anhydrase 11 (inactive))
- CALCOCO1 (calcium binding and coiled-coil domain 1)
- CCNE1 (cyclin E1)
- CCNT1 (cyclin T1)
- CDC25A (cell division cycle 25A)
- CDR2L (cerebellar degeneration related protein 2 like)
- CEMIP2 (cell migration inducing hyaluronidase 2)
- CEP85 (centrosomal protein 85)
- CIAO3 (cytosolic iron-sulfur assembly component 3)
- CLSPN (claspin)
- CNKSR1 (connector enhancer of kinase suppressor of Ras 1)
- COL9A2 (collagen type IX alpha 2 chain)
- COQ8A (coenzyme Q8A)
- CTAGE9 (CTAGE family member 9)
- CTBS (chitobiase)
- DGCR11 (DiGeorge syndrome critical region gene 11)
- DRC4 (dynein regulatory complex subunit 4)
- DYNC2H1 (dynein cytoplasmic 2 heavy chain 1)
- EFNA3 (ephrin A3)
- ENTPD5 (ectonucleoside triphosphate diphosphohydrolase 5)
- EVL (Enah/Vasp-like)
- FAM193B (family with sequence similarity 193 member B)
- FANCE (FA complementation group E)
- FURIN (furin, paired basic amino acid cleaving enzyme)
- GATA6 (GATA binding protein 6)
- GLCE (glucuronic acid epimerase)
- H2AC14 (H2A clustered histone 14)
- H2BC10 (H2B clustered histone 10)
- HGSNAT (heparan-alpha-glucosaminide N-acetyltransferase)
- HPS6 (HPS6 biogenesis of lysosomal organelles complex 2 subunit 3)
- IFT140 (intraflagellar transport 140)
- IFT22 (intraflagellar transport 22)
- INCENP (inner centromere protein)
- IQSEC2 (IQ motif and Sec7 domain ArfGEF 2)
- IRAK4 (interleukin 1 receptor associated kinase 4)
- IRF7 (interferon regulatory factor 7)
- IRF9 (interferon regulatory factor 9)
- ITGA2 (integrin subunit alpha 2)
- KRI1 (KRI1 homolog)
- LIN7B (lin-7 cell polarity scaffold B)
- LINS1 (lines homolog 1)
- LRFN3 (leucine rich repeat and fibronectin type III domain containing 3)
- LRRC61 (leucine rich repeat containing 61)
- MBTD1 (mbt domain containing 1)
- MFAP2 (microfibril associated protein 2)
- MGAT1 (alpha-1,3-mannosyl-glycoprotein 2-beta-N-acetylglucosaminyltransferase)
- MRNIP (MRN complex interacting protein)
- MT1E (metallothionein 1E)
- MTG1 (mitochondrial ribosome associated GTPase 1)
- NDRG1 (N-myc downstream regulated 1)
- NKAIN1 (sodium/potassium transporting ATPase interacting 1)
- NUP62CL (nucleoporin 62 C-terminal like)
- OPA3 (outer mitochondrial membrane lipid metabolism regulator OPA3)
- PARD6A (par-6 family cell polarity regulator alpha)
- PCDHA6 (protocadherin alpha 6)
- PGM1 (phosphoglucomutase 1)
- PIP5K1C (phosphatidylinositol-4-phosphate 5-kinase type 1 gamma)
- PPP6R3 (protein phosphatase 6 regulatory subunit 3)
- PRMT7 (protein arginine methyltransferase 7)
- PRRG1 (proline rich and Gla domain 1)
- PRRG2 (proline rich and Gla domain 2)
- RBL1 (RB transcriptional corepressor like 1)
- REEP4 (receptor accessory protein 4)
- RFX7 (regulatory factor X7)
- RIGI (RNA sensor RIG-I)
- RNF216 (ring finger protein 216)
- SCAP (SREBF chaperone)
- SEZ6L2 (seizure related 6 homolog like 2)
- SMA4
- SMPDL3B (sphingomyelin phosphodiesterase acid like 3B)
- SNIP1 (Smad nuclear interacting protein 1)
- SOX3 (SRY-box transcription factor 3)
- STEEP1 (STING1 ER exit protein 1)
- STX5 (syntaxin 5)
- SYT17 (synaptotagmin 17)
- TEDC2 (tubulin epsilon and delta complex 2)
- THRAP3 (thyroid hormone receptor associated protein 3)
- TNRC6B (trinucleotide repeat containing adaptor 6B)
- TPCN1 (two pore segment channel 1)
- TRAF6 (TNF receptor associated factor 6)
- TRAPPC12 (trafficking protein particle complex subunit 12)
- TTLL1 (TTL family tubulin polyglutamylase complex subunit L1)
- XYLT2 (xylosyltransferase 2)
- YIPF3 (Yip1 domain family member 3)
- ZFAND3 (zinc finger AN1-type containing 3)
- ZFTA (zinc finger translocation associated)
- ZNF586 (zinc finger protein 586)
- ZNF611 (zinc finger protein 611)
- ZNF668 (zinc finger protein 668)

Gene list: isoxicam-7028
